CRCGN012_HEPG2_24H:E24
Homo sapiens, Harmonizome dataset Carcinogenome Chemical Perturbation Carcinogenicity Signatures

telone ii 1.26 um perturbation at 24 h in HEPG2 (Carcinogenome)

Set type: small molecule perturbation
Association: gene-small molecule perturbation associations by differential expression of gene following small molecule perturbation
Measurement: gene expression by L1000 assay

Increased expression (27):
INPP4B, LCN2, VGLL4, MSRA, P4HTM, RPL39L, RPP38, MLLT11, EPHA3, CHN1, CSK, C2CD2, ABCC5, CXCR4, GSTZ1, IKZF1, ANO1, LAGE3, CEBPD, NOSIP, CREG1, PCNA, PMM2, LTF, CYCS,
PHYH, IKBKE

Decreased expression (26):
- CDKN1B (cyclin dependent kinase inhibitor 1B)
- FGFR4 (fibroblast growth factor receptor 4)
- PCCB (propionyl-CoA carboxylase subunit beta)
- DNAJA3 (DnaJ heat shock protein family (Hsp40) member A3)
- GDF15 (growth differentiation factor 15)
- CNDP2 (carnosine dipeptidase 2)
- GTPBP8 (GTP binding protein 8)
- MAP4K4 (mitogen-activated protein kinase kinase kinase kinase 4)
- ADI1 (acireductone dioxygenase 1)
- PECR (peroxisomal trans-2-enoyl-CoA reductase)
- CAB39 (calcium binding protein 39)
- HACD3 (3-hydroxyacyl-CoA dehydratase 3)
- TWF2 (twinfilin actin binding protein 2)
- SNX11 (sorting nexin 11)
- HERPUD1 (homocysteine inducible ER protein with ubiquitin like domain 1)
- CCNB2 (cyclin B2)
- LOC124907782 (dual specificity protein phosphatase 22)
- BIRC2 (baculoviral IAP repeat containing 2)
- OXA1L (OXA1L mitochondrial inner membrane insertase)
- TSPAN4 (tetraspanin 4)
- DUSP11 (dual specificity phosphatase 11)
- INSIG2 (insulin induced gene 2)
- PRDM16 (PR/SET domain 16)
- TPGS1 (tubulin polyglutamylase complex subunit 1)
- TLCD3A (TLC domain containing 3A)
- LSM5 (LSM5 homolog, U6 small nuclear RNA and mRNA degradation associated)
